Gene list: PHF19
Species: Homo sapiens
Database: Harmonizome dataset LINCS L1000 CMAP CRISPR Knockout Consensus Signatures
Description: PHD finger protein 19.  (NCBI Entrez Gene Database, 26147)
Link: https://ncbi.nlm.nih.gov/gene/26147
Set type: gene perturbation
Association: gene-gene associations by differential expression of gene A following perturbation of gene B
Measurement: gene expression by L1000 assay

Increased expression (248):
ADI1, AMIGO2, S100P, ERAP2, SLC1A1, CD55, MPO, IKBKE, ABHD4, PCNA, NQO1, IKZF1, MME, CASP8, SORL1, SPINT2, PHLDA2, S100A12, CEACAM6, GCH1, LGALS13, ABCG2, ADA, GPX2, HPGD,
GATA6, HOPX, ITK, IARS2, ALCAM, ANXA6, PIP5K1B, BLVRB, CST7, TARP, ELANE, LGALS4, AKR1B10, TNFSF4, S100A10, PAK1, LCP1, CLIC3, HBD, LGALS3BP, H2AC6, POPDC3, GUSBP3, NPR3, ATF3,
IGFBP2, SDC4, TSPAN8, EIF2S3, ADM, CMAHP, IFI27, LY75, TRAPPC3, FBP1, NPIPB3, CD52, CDH17, CXCL13, KRT20, RCAN1, TMEM100, DMTF1, VAMP8, BDNF, MYOF, CKS2, RNASE2, IL15, UXT,
MAL, MAGEA3, DYNLT1, CXCL11, OPN3, CYP3A5, MAP7, CEACAM5, HDDC2, SLC15A2, LXN, UXS1, CHMP5, BASP1, CD48, KRT18, UBB, TRIM16, TP53I3, DNAJC15, STX8, EVI2A, TOB1, CDCA4, ZNF652,
MNDA, VIM, GSAP, PSAP, PCTP, CXCL5, SH3YL1, NLRP2, ATP10B, SLC25A37, GLIPR1, TFF1, SERPINB1, STAT4, TMEM14B, MAP3K7CL, IL18, CD69, STK10, BCL2A1, SELL, CLC, ARPC3, RB1, PIK3C2B,
GPRC5A, GALC, PDIA3, ALDH5A1, CD38, TMEM230, FYB1, KRT7, CHST2, ATP8B4, MLPH, ADGRE1, MGAM, CEMIP, KLK11, TRIM58, XK, DAP, TRMT2B, CXCL10, CSTA, MYL12A, MTMR11, HTATIP2, ALAS2,
ABCC4, GPR137B, TSPAN31, MYRF, MAT2B, BPGM, UBE2E1, SRGN, GZMA, LGALS3, DSP, RBM3, CD96, TKTL1, AGR2, SAMSN1, PDE4D, MSMB, CDR2, GPSM3, IL7R, CD46, TGIF1, FBXL5, AHSP,
NAV3, BCL2L1, CA12, GREM1, GBP1, NKX2-1, NID2, NUDT11, POLI, MBOAT7, SORD, HMOX1, AZU1, PRDX4, CNIH4, LYRM4, TCF21, TAGLN2, IGSF6, STON1, GTF2H5, SLC16A4, RNF14, TMEM9B, MS4A3,
LPXN, ZMAT3, PYCARD, WIPF1, CXCL2, NR0B1, ADPRM, MTARC2, TSPAN13, RFK, QRSL1, RIOK3, ARPC5, NDUFB5, NDUFB1, BAMBI, NELL2, AGA, DLST, ANKS1B, MALL, ACOT13, PRF1, CGA, RNF11,
CIAO3, CD3E, CHMP2A, CPS1, GABRA5, GNPTAB, RHOF, CNIH1, SESN1, DIP2A, DSTN, GZMB, CABYR, MTCL1, DCK, DOCK10, GTF2H3, FTH1, RPS17, F12, ADH5, COX6B1, LPIN2

Decreased expression (249):
NFKBIE, A2M, ASPN, GNAS, PROM1, TIMP3, SETBP1, TPPP3, SORBS1, MGP, SFRP1, FASN, G0S2, MGLL, TCF4, COL15A1, CFB, THBS4, AGT, SPRY1, RELN, APOD, ELN, OLFM1, MEF2C,
PCOLCE, OLFML2B, IDH2, SPEN, CP, SOBP, KRT14, COL3A1, FABP4, NFATC3, ANGPTL2, HSPA1A, CX3CL1, MECOM, TNFSF10, S100A2, C1R, FXYD6, NR2F2, RTN1, GLUL, NID1, ACTA1, IRAK1, SDC2,
ST6GAL1, COL18A1, NES, PPP1R1A, KAZN, PEG10, COL9A3, OXA1L, CYP1B1, TBC1D16, ARID1A, EIF5B, ALDH1A3, PLPP3, CHRDL1, RERE, WFDC2, FRS2, COQ8A, NCAM1, SELENOP, VTCN1, IFITM1, SLPI, SERPINF1,
TLCD3A, NFIC, CILP, GARS1, SPARCL1, MT1E, COL6A2, ORM1, DDR2, FXYD1, EPHB2, RGS5, C3, LMO2, GNA11, LY6E, RBPJ, CLEC2B, ADGRF5, PDLIM3, NFIB, MYL2, TNC, GPM6B, BGN,
NMU, TGFBI, MSX1, USP13, TULP3, CBS, ZCCHC24, MMP7, ARID4A, TGM2, TTN, IGF1, PDPK1, PUM1, GRIA2, HEY1, KLHL41, PDE2A, PLVAP, BRD4, ABAT, FBLN1, CDH5, CRYAB, ALB,
SLC25A13, TMSB15A, FMOD, FBLN2, TRPS1, TNNI2, ZIC1, ATP2A2, BRD2, INSR, OBSL1, MFAP2, ZFP36L1, KCNK3, MYH11, CKM, TMCC1, KCND3, TNNC2, PLTP, CD74, NCOR2, MMP10, NEFM, TFPI2,
SLC43A3, POLR2D, KRT17, CTDSPL, CD93, ID1, RNF130, ZBTB16, KMT2A, CRABP2, CHD7, NDRG2, CFI, FGFR1, FAM168B, FGG, POSTN, CCL21, EPHX1, RPS6KA2, NNMT, QKI, GPC3, PLK2, MXRA5,
TSPYL5, PFN2, TNS3, HLA-DQA1, MYOT, CHKB, ZMIZ1, CBX6, ACTG2, COL14A1, ADCY1, IL17RB, CYP26B1, TCAP, HAT1, TCF7L1, ATP6V0E2, ZEB1, INPP5A, CAMKK2, MB, SMTN, DES, TNNC1, TNNI1,
SIK3, SIX1, KIF20A, GRB14, EDNRB, NBEA, H1-10, SRPRA, THOC2, MMP2, ISLR, ITGA6, EIF6, SERPINA5, LRIG1, MAFB, ABHD2, CBX5, SAA4, GPRC5B, IGFBP4, GSN, IGFBP5, SIRPA, AZGP1,
FADS1, MECP2, KRT5, CAPN6, SOX9, CADM1, CPE, MYL1, CHD4, DNM3, ARHGEF40, TGFBR3, NTRK2, PTP4A3, STARD13, VWF, TMT1A, IFIT1, ITGA7, MYBPC2, CSRP3, IFITM2, EHBP1, OGN
